PRSS1
Homo sapiens, Harmonizome dataset LINCS L1000 CMAP CRISPR Knockout Consensus Signatures

protease, serine, 1 (trypsin 1). This gene encodes a trypsinogen, which is a member of the trypsin family of serine proteases. This enzyme is secreted by the pancreas and cleaved to its active form in the small intestine. It is active on peptide linkages involving the carboxyl group of lysine or arginine. Mutations in this gene are associated with hereditary pancreatitis. This gene and several other trypsinogen genes are localized to the T cell receptor beta locus on chromosome 7. [provided by RefSeq, Jul 2008] (NCBI Entrez Gene Database, 5644)

Link: https://ncbi.nlm.nih.gov/gene/5644
Set type: gene perturbation
Association: gene-gene associations by differential expression of gene A following perturbation of gene B
Measurement: gene expression by L1000 assay

Increased expression (250):
CFB LCN2 XIC FABP4 LYN REG1A PLA2G2A PCP4 DACH1 KRT19 CYP1B1 DMBT1 PLAAT4 CXCL8 IFI6 TGFBI OLFM4 HS2ST1 LSM5 SFRP4 HSPA1A TSPAN8 THBS1 PTGS2 NPM3
RARRES1 DCN ITGAE MECOM EPCAM EIF5A CCL20 TFF3 GREM1 CFI CEMIP ENC1 MMP7 BASP1 SPINK1 RGS4 GPX2 PLIN2 AGR2 PROM1 IGFBP2 S100A8 TFF1 LXN AMH
COMP AHR SRGN REG1B RTN2 LYZ ASPN CILP CXCL3 ICAM2 CTSH CXCL2 GPX3 TM4SF1 IL1R1 PLAAT3 SDC2 FABP5 SNAI2 CYBA RARRES2 AKR7A2 GNG10 CALB1 AZGP1
TCN1 DENND1B CD320 MXRA5 CASP2 PRKAR2B GOLT1B SCG5 PHLDA1 GCHFR CEL RAMP1 ARPC4 EFEMP1 GPRC5A S100P G0S2 SNAP25 RNF167 SLC44A4 GCNT3 LGALS4 LDLRAD4 CAPN1 C2
NUAK1 HMGCS1 REG3A ARHGEF3 C1R PYCARD CHI3L1 IGFBP5 ELK3 ALOX5 C1orf54 SELENOF FST PLOD2 MMP1 STEAP1 GALNT1 KCNQ1 PENK RNF128 CXCL1 TAX1BP3 TRAPPC3 OGN DLK1
CD55 LPAR6 DPEP1 PDGFRA CCNA2 PDGFRL CD46 PHACTR2 GLUL MGP MUC13 SNHG32 PYROXD1 FILIP1L TFPI WTAP LTF GPNMB TRIM8 NMU NCAM1 AKAP12 INHBA AKR7A3 CD36
ARL8B APOC1 CACNA2D2 MSMB MUC1 LY96 TLR4 SERPINA3 NBL1 GADD45A GMDS GCH1 EPS8 RFK PGC THBS2 PDLIM3 IFT25 SGCE ECM2 MDK ROBO1 COL10A1 H2AC6 CHIC2
MEIS2 TSPYL5 DGKZ VAV3 ABCC5 HNMT BGN GIMAP6 COL14A1 HBB SLC7A8 CFH MT1E F3 ZFAND1 LIMS1 DYNLL1 COX7A1 LSR NRGN MT1F TMSB15A SMYD3 GATA6 PF4
GSTM3 UCP2 P4HA1 PPARG PPP1R2 CHRDL1 POLR1D PDLIM4 RTN3 PRKCI EVI2A DUOX2 NR2F1 ADAM9 NUTF2 MAF ELF3 SDCBP DACT1 CP TMEM126B ZNF593 TBC1D4 MRPS28 CRYM
ACSL4 ALDH1A1 BMI1 CCN2 ANXA10 THBS4 SQLE CAPZA2 TCIRG1 GSDMB SERPINI1 P2RX5 SOCS2 FCGR2B EYA1 PEG10 CXCL6 NID2 SNRPF C3orf52 PTGER4 CCND2 TNFRSF25 SCAND1 SERPINB6

Decreased expression (249):
RPS4Y1, S100A7, EIF1AY, RXYLT1, KRT1, KDM5D, KRT6A, HERPUD1, KRT14, KRT5, SPRR1B, CALML5, SFN, CA2, IMPA2, LY6D, SLC6A8, SPINK5, KRT16, DEFB1, DDX3Y, SPRR2B, SORL1, KRT6B, HAL,
SPRR1A, MBOAT7, TUBB2A, DSG1, SERPINB4, CALML3, HK1, TRIM29, IGSF3, MPO, LORICRIN, CLCA2, HSPA2, PADI2, UGT2B17, DSP, HSP90AA1, TYRP1, OXTR, PRKCH, TARBP1, KRT2, SRC, PI3, MACF1,
KRT17, DSC2, FBXO11, GUSBP3, MAGEA12, SPINK2, TP63, ZFAND5, RASSF2, ANO1, ALDH5A1, GPM6B, COPA, MAT2A, FABP7, FAM30A, HPGD, TFAP2C, MAGEA1, TTC3, PER3, SIRT3, TSC22D1, GATM, SERPINB3,
NES, CASK, NCOA3, LIG1, MID1IP1, DCHS1, HUWE1, SLC22A4, AKR1B10, DMD, HSP90AB1, MAGED1, ITGA6, MS4A3, MS4A12, IRS2, RHOH, USP11, PMEL, MICAL3, PTPRZ1, GNAS, AUTS2, KRT81, L1CAM,
VIM, PLCB4, SIK1, ARG1, ATP5F1B, CSTA, MAGEA3, COL6A1, LYPD3, DUSP2, ITGA3, PDE4B, USP9Y, IVL, CDC42BPB, MAGEA4, GTF2H2B, HLTF, ANXA1, CHKB, KIF20A, RRAGA, ZNF318, SYCP2, JADE2,
HIP1, KIF1B, DHTKD1, BDNF, SCGB2A1, SPRR3, CAD, PDHA1, KRT15, ZNF750, SRSF1, TUBB3, XPO7, IRF8, S100B, CKAP4, CX3CL1, FTO, MALL, PRNP, RGS1, PSMD11, TUBB4B, FGFR3, CCR7,
IVNS1ABP, TPX2, NSFL1C, GPR37, PRAME, SLC17A3, RHOT1, TSPAN7, HOXB7, PCYOX1, WASHC4, RPL10, IMPDH2, PTH2R, POLG2, CHEK1, RUNX3, ITGB4, SLC37A4, HACD3, PLIN3, SPEN, OAS2, CD1D, RIOX2,
ZNF207, IDE, WDR1, HACD1, SVIL, CAPRIN1, APOBEC3B, COL4A2, FGFR1, MYLK, LRIG1, PFKP, BHLHE41, NPIPA1, C9, EPHX3, MICALL1, PRKCA, MARF1, CAPN3, CCNF, GALNT14, SULT1E1, WNK1, RDX,
CBX1, SELL, PSMC3, ARHGAP17, SNRPB, CS, ADA, PSMC5, MAMLD1, GLG1, P2RX4, IFIT1, FNBP1, PJA2, MTMR4, ZNF185, TIMELESS, LRRC19, DYNC1H1, PARP2, CHD9, SPARC, DPP8, ITPRID2, SON,
HMG20B, MAP7, LDOC1, TUBG1, NR4A2, FEZ2, SATB2, NCOR2, S100A2, POPDC3, TRAF1, GM2A, SLC2A4RG, AURKB, FTSJ3, NFE2L1, ME2, PSMF1, MTA1, AARS1, POSTN, MAOB, PCBP1, MLANA
